Gene set: BRD-K39829853_-666_HCC515_6.0_h_10.0_um
Species: Homo sapiens
Database: Harmonizome dataset LINCS L1000 CMAP Signatures of Differentially Expressed Genes for Small Molecules
Set type: small molecule perturbation
Association: gene-small molecule associations by differential expression of gene following small molecule perturbation
Measurement: gene expression by L1000 assay

Increased expression (46):
COBL, WDR45B, PLOD2, 1060P11.3, ADCY1, LOX, SH3YL1, PGK1, DRC9, ADM, VEGFA, DIO2, BTN3A2, HILPDA, SLC16A1, P4HA1, BNIP3L, GBE1, PROM1, PON2, LBH, RARRES1, MXI1, BEX1, AMFR,
EIF2S3, NPY, GPRC5A, RGS4, SORD, ENO2, TCN1, CDH2, TGFBI, CHI3L2, CXCL8, JMJD6, SPARC, HMOX1, BNIP3, CLIC4, AK4, PFKP, HSPA6, S100A7, NUP58

Decreased expression (61):
- HPGD (15-hydroxyprostaglandin dehydrogenase)
- PTPRO (protein tyrosine phosphatase receptor type O)
- CREB1 (cAMP responsive element binding protein 1)
- CPE (carboxypeptidase E)
- SNX7 (sorting nexin 7)
- CRABP1 (cellular retinoic acid binding protein 1)
- ZNF586 (zinc finger protein 586)
- ALDH3A2 (aldehyde dehydrogenase 3 family member A2)
- SCGB1D2 (secretoglobin family 1D member 2)
- GPNMB (glycoprotein nmb)
- CLC (Charcot-Leyden crystal galectin)
- DENND1B (DENN domain containing 1B)
- RGS5 (regulator of G protein signaling 5)
- SELENOP (selenoprotein P)
- ADIRF (adipogenesis regulatory factor)
- ARHGDIB (Rho GDP dissociation inhibitor beta)
- CLEC2B (C-type lectin domain family 2 member B)
- RBFOX2 (RNA binding fox-1 homolog 2)
- IGF1 (insulin like growth factor 1)
- MX2 (MX dynamin like GTPase 2)
- DACH1 (dachshund family transcription factor 1)
- CACNA2D2 (calcium voltage-gated channel auxiliary subunit alpha2delta 2)
- THBS1 (thrombospondin 1)
- TSPAN4 (tetraspanin 4)
- GCG (glucagon)
- MFAP2 (microfibril associated protein 2)
- RPS4Y1 (ribosomal protein S4 Y-linked 1)
- AURKB (aurora kinase B)
- SST (somatostatin)
- CILP (cartilage intermediate layer protein)
- CD36 (CD36 molecule (CD36 blood group))
- TMEM176B (transmembrane protein 176B)
- MARCKS (myristoylated alanine rich protein kinase C substrate)
- OLFM4 (olfactomedin 4)
- CCRL2 (C-C motif chemokine receptor like 2)
- CPA3 (carboxypeptidase A3)
- NRG1 (neuregulin 1)
- CYP4B1 (cytochrome P450 family 4 subfamily B member 1)
- FST (follistatin)
- ERBB4 (erb-b2 receptor tyrosine kinase 4)
- NELL2 (neural EGFL like 2)
- CD93 (CD93 molecule)
- SEMA3C (semaphorin 3C)
- LPCAT1 (lysophosphatidylcholine acyltransferase 1)
- GUCY1A1 (guanylate cyclase 1 soluble subunit alpha 1)
- TBC1D9 (TBC1 domain family member 9)
- CORO1A (coronin 1A)
- SULF1 (sulfatase 1)
- STON1 (stonin 1)
- ID1 (inhibitor of DNA binding 1)
- MUC2 (mucin 2, oligomeric mucus/gel-forming)
- APBB2 (amyloid beta precursor protein binding family B member 2)
- WT1 (WT1 transcription factor)
- CD24 (CD24 molecule)
- KRT13 (keratin 13)
- IL1B (interleukin 1 beta)
- FRZB (frizzled related protein)
- ADGRF5 (adhesion G protein-coupled receptor F5)
- FBN2 (fibrillin 2)
- PBX1 (PBX homeobox 1)
- HNMT (histamine N-methyltransferase)
